# AKT1 knockdown 96h A375

Organism: Homo sapiens
Source: Enrichr library L1000 Kinase and GPCR Perturbations
Set type: genes differentially expressed after knockdown, knockout, mutation or overexpression of the named gene
Resource: https://clue.io/

Up-regulated or higher (300):
ZNF175, TSSK2, ELOVL6, HIF1AN, APC2, ZNF137P, PTH, ZNF132, TTC22, CCAR2, STRADA, KIAA0753, SPCS3, SLC26A1, LIMK2, PDZD7, LOC145678, ZNF205-AS1, ASPHD1, MTHFD2, H2BC15, KCNQ4, L3MBTL1, TCP10L3, PPCDC,
FGF8, SLC25A42, DDX43, BAIAP3, CARD10, TBCCD1, HES2, NBR2, SEMA3D, ETV3, GUCY2D, MYT1, INSL5, GJA5, DDX4, CFAP46, DHX34, POLL, KIR3DL1, GPR173, ZPR1P1, SYT5, NKX2-8, MYOZ3, SETDB1,
MBL1P, TBX1, TBX6, P3H3, PCDHB12, SLCO5A1, ZNF264, KIF25-AS1, KLK15, TGS1, DCAKD, TTTY2, KCNK13, CSTPP1, SMG7-AS1, GRIN2D, HCRT, ARL3, NOVA2, MLL4, HOXD9, CADM3, GLRA1, CCT8L2, ADM2,
MOG, FZD9, KRT19P2, CSF2RA, UNC93A, KLHL35, EXTL1, HCRTR1, S1PR5, RPL7, CMA1, GNL3L, ADARB2, TMEM50A, KLF17P1, DOC2B, ASIP, MAP2K5, NMT1, KCNG1, SPAG11A, AVPR1B, CHST3, NOP14-AS1, COL8A1,
NEUROD2, CYP2W1, GPR135, EFNB1, MKRN7P, GARNL3, AKAP5, KCNH4, LOC57399, POU6F2, OR7E19P, BRWD1, PSORS1C1, DRD4, PPP1R37, RAPSN, DPP6, CCKAR, CTAGE11P, ADORA1, GRID2, CDH7, MAPK8IP3, SPPL2B, PRICKLE3,
RBMXL2, LILRP2, NTN3, OSGEP, SLITRK3, PCDHGA11, LINC01558, KPNA6, AGK, GRIP1, DLX4, LOC100287483, ZNF471, OPN1SW, RAD52, COX10, TSPAN2, MGAT4C, HERC2P3, SDC2, SOX1, THAP9, ECE2, LOC100093698, MTNR1A,
SMPDL3B, ACTR8, AFDN, DNAJA4, TLR6, MLLT1, UBE2W, VPS8, CIAO3, WNT1, DBT, CCDC70, KCNN1, MCF2, MSI1, KCNB1, SLC6A9, OPRL1, SPIDR, NEUROG3, IRGC, TULP2, HS6ST1, ASPH, SLC22A17,
CCDC40, RS1, COLQ, KLRA1P, GNB5, MGAT3, PLEKHH3, TLX2, ZNF696, SULT1C2, KCNJ4, CACNA1E, NTN1, CHAT, SLC13A2, LARGE1, SGCD, ALX3, FARSA, EEA1, ERC2-IT1, GJB3, POU3F3, FAM215A, TUT4,
LRRN2, BMP1, FOXB1, EPHA3, H1-1, TREH, MINDY2, ABCA5, SGSM2, HIC1, DDR1-DT, CNNM1, CDH15, IGHA1, PWAR5, MAMLD1, LDHAL6B, ZBTB33, PRKCG, RGS12, RAI1, PLA2G2F, ADAM22, ZFHX2, URB1,
WDFY3, ULK2, NEUROG2, FAM182B, AP3B1, ATPAF2, IGHV5-78, NENF, ADRA1D, CNNM2, CDK2, PRSS23, TBC1D1, ARHGEF4, ATRX, SHH, SLC12A4, SYN3, SCN8A, PRDM8, ZNF667, ABCC8, SPATA31C2, RIBC2, PHKG1,
FOXE3, KPNA5, ERC1, MYEF2, BMP8A, SPATA6L, MAU2, ERI3, DTNA, PML, DGCR6L, PDCD1LG2, TRPC5, TTYH1, SYF2, RPP38, MAPK7, RNGTT, MC5R, IRS4, MIA3, ACOXL, SH3PXD2A, ADAMTS8, GTPBP3,
IGF2-AS, FNDC8, DRD3, BTN2A2, CDX4, RXFP3, TNP2, MFAP3L, PLA2G2E, SIX5, BRSK2, MAGEC3, ST7L, BMP10, KCNE1, ZFYVE16, DOCK3, MUSK, PREPL, MAGIX, MAPK4, CROCCP3, PYGO1, KCNA6, GPR50

Down-regulated or lower (300):
ABCD4, ABHD11, ACKR5, ACTR1B, ADAM18, ADAM20, ADAM5, ADAMTSL4, ADRM1, AGER, AKT1, AMELY, APOF, ARHGDIB, ASIC4, ASL, BMP3, BRD1, BTBD7, BUB1, C13ORF41, C14ORF56, CALML4, CASP4, CBX8,
CCDC28A, CCR8, CD33, CD46, CDC23, CDC25B, CELSR3, CEP170B, CEP41, CFAP410, CFAP74, CFL1, CHRNA10, CIC, COL19A1, CORO1B, COTL1, CPLX2, CR1, CRHR2, CRY2, CSDE1, CST8, CSTF2, CT62,
CTRL, CYP2B6, DCAF1, DCAF15, DGCR11, DNM1L, EEF1A1, EEF1A2, EGFR, ELK4, ENSA, EPB41L4B, EXOC6B, FABP4, FAM153A, FAM171A1, FAM3A, FAM66D, FBRS, FETUB, FEV, FFAR3, FGF23, FGR, FOXN3-AS2,
FSHR, GABARAPL3, GABRG3, GABRQ, GAN, GCGR, GEMIN2, GFRA4, GGA3, GLE1, GLRX5, GMEB2, GOLGA6A, GPN3, GPR45, GRIP2, GTF2A2, GUCA1B, H2AP, H2BC13, HCG26, HECW1, HGFAC, HMCES, HMGXB4,
HOXC5, HSPA14, HTR1D, IFNA10, IGH, IGHG1, IHH, ILK, KAT8, KCNA3, KCNC2, KCNC4, KCTD2, KIAA0586, KIF5A, KIR2DS3, KLHL1, KLHL18, KRT35, KRT38, KRT76, KRTAP2-4, KSR1, LCOR, LDHB,
LIM2, LIMD1, LINC00574, LINC02249, LMAN1L, LOC100129361, LOC100130331, LOC100506571, LOC100507619, LOC729799, LOC730227, LY6G5C, LYZL6, MAML3, MAPK8, MCM3AP, MECP2, MED4, MLF2, MLXIPL, MOGAT2, MRE11, MRPS7, MSN, MT1X,
MT2A, MTFR1, MTNR1B, MTOR, MYO1B, NAGK, NDUFA13, NDUFAF5, NKX6-1, NOL12, NR0B1, NR0B2, NR6A1, NUDT21, NUP188, NUP54, NUP85, OCLM, OPRM1, OR11A1, OR12D3, OR1D2, OR1F1, OR5I1, OR7A17,
OR7E24, PACC1, PBX2, PCMT1, PCYT1B, PDCD2, PDX1, PGK2, PGM5, PHB2, PHEX, PHF7, PHTF2, PKDREJ, PLAGL2, POLR2A, POLR2C, PON1, POU6F1, PPIA, PRAMEF10, PRKAR2A, PROZ, PSMD5, PSMD9,
PTPRJ, PVT1, QTRT2, RAB14, RABEP2, RAE1, RARA, RBP3, RDH8, RHPN1-AS1, RMND5B, RNF138, RNF185, RNF2, RORC, RPL12, RPL21, RPL27, RPL32, RPL41, RPL7A, RPL9, RPLP0, RPS10, RPS12,
RPS14, RPS15A, RPS18, RPS24, RPS29, RPS3, RPS3A, RPS4X, RPS6, RPSA, RREB1, RRP1B, SBF1, SCAND2P, SGK1, SHCBP1L, SIGLEC7, SIRT5, SIVA1, SLC25A46, SLC39A8, SLC39A9, SLC4A5, SLC5A7, SLC66A3,
SLC9A5, SLIRP, SNTB1, SOCS3, SORD, SPIN2A, SPRY1, SPTLC2, SQSTM1, SRF, SRGN, STX1A, TADA3, TAS2R4, TAS2R7, TBC1D29P, TBL3, TBX5, TCEA2, TEKT2, TFAP4, TGOLN2, TIMELESS, TM4SF1, TMPRSS5,
TMSB10, TNFRSF25, TPRKB, TRHR, TRMO, TUBA8, UBE2D4, UBIAD1, UBXN1, ULBP1, UMPS, URB2, USP19, VWA7, WDR55, XCR1, ZBTB14, ZBTB40, ZIC4, ZNF410, ZNF484, ZNF639, ZNF76, ZNHIT2, ZXDB
